K562 ENMD-2076 100NM 24H
Homo sapiens, Enrichr library Sciplex Drug Perturbation Signatures 2025

Set type: genes differentially expressed after treatment with a drug or compound
Resource: https://jaspar.elixir.no/

Up-regulated or higher (500):
DCAF5, BRWD3, MBNL1, KSR1, PHTF2, MLLT6, TFDP2, ENOSF1, SOAT2, PTPRC, DLG5, TEC, RHOH, KIAA1328, COP1, MINDY2, NAMPT, UBA2, PDLIM5, YJU2B, DPY19L3, KDM7A, TK1, HSPG2, P4HA1,
STAT3, TBC1D5, TCF7L2, KPNA6, MAX, KLHL22, GP6, MAP4K3, GMPR, GTF3C1, ERGIC2, PWP1, BAZ1B, SLC25A37, NFIA, RAB3GAP1, XRCC2, PRR14L, SPECC1, USP8, RABGAP1, ARHGAP6, TBCK, ANKRD28, ACAP2,
RPL23A, UBE3C, ZNF148, STAT5A, YTHDF3, ERI1, GTF2I, PPM1E, CCT4, FLNB, ZRANB2, SLC25A17, USP42, RFX2, GSE1, TTLL10, CCAR1, ANAPC5, MINDY3, PPP1R12A, BTBD9, PRPF38B, ZBTB38, BUB1B, BAZ2B,
PTPN2, FBXW7, ARID4B, ANTXR2, DDX42, ST3GAL5, ANKRD17, EPB41, YWHAE, HNRNPF, TOM1L2, SERTAD2, TTC28, SMIM7, ANKRD12, NCOA1, TXLNG, RAB12, MRPL45, PPP4R3A, TXNDC12, TAF4B, SPPL2A, LARP1B, RIOK1,
NMNAT1, TBL1XR1, XRN1, LMAN2L, HAUS2, EXOC6, RPS6KC1, AHI1, SCCPDH, TTC9C, CRKL, SLC6A4, RNF10, VTI1A, SIK3, STAG2, AKAP9, ARHGAP15, RFWD3, NETO2, TSG101, ERC2, CD46, RUNDC1, MAPK14,
DYRK1A, CLCN3, SHLD2, MAP4, ARMC8, WWP1, SIN3A, HELZ, TENM1, VCL, HCFC1, HERC4, ELAPOR2, LYN, NHSL3, TRA2B, PALB2, GRB2, NPRL3, SORT1, ALMS1, SF3B3, BMPR2, RNF169, TMEM181,
CDC42SE2, FBXL20, XPO6, NDUFV3, NR2F2, MBTD1, UBE2D2, SLC2A3, SLC31A1, IMMP2L, EPS15, MASTL, WAC, TRPC4AP, NUP153, RTTN, RAB22A, ARID1B, IPO9, ACSM3, SDCCAG8, PSMD1, ELP3, SMURF2, GABPB1,
PPP1R10, AGFG1, POLA1, SH3BGRL, POLR1D, TESK2, DIPK1A, QPRT, VPS26A, TANGO2, PHLPP1, DNAH14, KDM2A, VWA8, ASH1L, ALG3, STIM1, ZBTB7A, ANXA11, DHDDS, ZEB2, HMBOX1, ANK3, IP6K2, KIF23,
PDE8A, SFTPA2, GNA12, ELL2, TRA2A, EPN2, H3C4, SFXN1, SPG11, CCNY, STXBP4, SNX8, UBE2N, CLSPN, MRTO4, PDPR, UFD1, RBM20, KIAA0232, DYM, GATAD1, ANGPT1, UBA52, VAPA, HACE1,
KLHL18, COX7C, LNPEP, SENP6, POLG2, HMMR, HERC1, PTH2R, AP1S2, CAP1, APOC1, PFKFB4, DNAJC7, DCAF7, MED13, ZNF714, PCDH9, GLYR1, SNX25, EXOC6B, LRPPRC, CNNM2, WDR26, MLXIP, TBC1D31,
NOP56, SAMSN1, ORC4, HDAC4, AVL9, SUMF1, FER, HS3ST3A1, CDC27, INPP5B, ZDHHC9, SLC12A2, SMCHD1, CDC50A, CCNT2, KDM3A, ECD, PCBP2, MSR1, ABI1, BRAF, UBE2E3, ATP9B, E2F3, PLEKHA5,
PRRC2B, ISCA1, GNS, GDNF, SYCP2, SRSF10, STAM, UBR5, ITGB3BP, EP400, GAD1, PARD3B, BMP2K, SMG9, ANK1, SMYD3, PRPF40A, CUL3, BPTF, WDHD1, UBE4B, ATP13A3, HYCC1, MON2, ADAMTS6,
MEF2A, PTPN4, PRRC2C, DNASE1, BUB1, PPP4R1, LRRFIP2, ERBIN, STK38, MED23, RAB10, ATAD2, PPP6C, CREM, ATP6V1D, SCYL1, SPIRE1, LTO1, CLPX, CEP95, ARID1A, ZBTB44, RCOR1, CAMTA1, SIMC1,
PPP3CB, MYH9, DSCAM, SMC6, UBE3A, PRMT7, BLTP3B, PTPN12, RAB40C, OGA, REV1, TPMT, BUD23, KAT6B, CNOT6L, SMG7, ATP11B, NF1, SEPTIN6, ZNF609, ITCH, KLHL20, KDM6A, USP53, MYO1D,
RFX7, MYO9B, SLC44A5, MYLIP, GNGT1, KMT2C, CNKSR3, ATF7IP2, DCP1A, POLR1F, OPA3, DENND5A, RNF217, IMPDH2, GYPE, ELAVL1, SHPRH, VPS13B, CYRIB, EVI5, TRNT1, JARID2, TULP4, PEAK1, HUWE1,
ABL1, RRM1, MED15, CEP350, ASCC3, EIF2AK1, GRID1, BDP1, HYCC2, AFF1, TRIM33, OLA1, RNASE3, HLTF, PKP4, EIF4G3, KIF21A, KRT19, KBTBD2, CD47, YEATS2, ESYT2, SASS6, MCU, ARID3A,
NEDD4L, NKTR, HDLBP, TGFBR3, HNRNPH3, MTF2, SAP130, ST3GAL3, ATE1, PI4KA, SERP1, SH2B3, SPIDR, SLC20A2, TP53BP2, FTH1, ADGRL1, PCCB, DSG2, PIK3CB, ARHGAP24, NBEAL1, PPP1R12B, RRP8, RSRP1,
EZR, ZNF292, GABRG3, ASAH1, CCDC91, RSF1, DARS1, COMT, CLSTN1, HBA1, UBE2K, ZFR, PRKCI, PHC3, TMEM165, DLGAP5, BRIP1, TTF2, PNISR, THRB, PTEN, SF3B1, PIGB, TRPM7, MARCHF7,
ASH2L, ARL15, RPS6KA2, MYO18B, ZNRF1, CBFA2T3, FN1, ZFAND3, KMT2E, CBFA2T2, SLC38A2, DCAF6, PPFIA1, MEIOB, BLTP2, MAP3K4, RTN4, RBM6, TBC1D10B, PPP6R1, NCOR1, SUPT5H, ELP4, ATP6V0A1, TENT4A,
RAB31, KDM4B, LMTK2, MYL4, MICAL3, ADAT1, SLC6A6, PSME4, BAZ1A, ALG5, ATG7, AHCYL1, MED27, VKORC1L1, THRAP3, PPP2R5C, ZMIZ1, PDE3B, AK3, DNAJC11, PPCDC, RAP1GDS1, BHLHE40, AGAP1, UBE2I

Down-regulated or lower (499):
AAK1, ABCC4, ABHD3, ACACA, ACLY, ACOX1, ACSS2, ACTN4, ADAMTS14, ADAMTS3, AFDN, AFF4, AGO2, AGO3, AIG1, AKR1B10, ALDH1A2, ANAPC11, ANKRD11, ANO10, ANP32A, AOPEP, AP1G1, AP2B1, AP3B1,
AP3D1, APLP2, ARB2A, ARFGEF2, ARHGAP21, ARHGDIA, ARMC1, ARPC1B, ARPC5L, ARRB1, ASAP1, ASPH, ASPM, ASXL1, ATP6AP1, ATXN2, BCL2L1, BCOR, BIRC6, BRI3BP, BSG, BTNL9, CALN1, CALR, CAPZA1,
CAPZA2, CAPZB, CBFB, CCDC47, CCDC57, CCDC88C, CCNB1, CCNF, CCSER2, CD81, CDC14A, CDC37, CDIN1, CDK12, CDK17, CDKAL1, CDR2, CDT1, CELF1, CENPK, CEP128, CEP85, CEP85L, CFAP251, CHD1,
CHD7, CHST12, CLASP1, CNOT1, COA1, COG4, COPA, CORO2A, COX6A1, CPED1, CR1L, CREBBP, CRPPA, CSE1L, CTNNA1, CTNNB1, CTSH, CXXC5, DBF4B, DCAF10, DDX18, DDX50, DDX56, DESI2, DHCR7,
DIAPH3, DLK1, DMD, DNAJC2, DNM2, DNMT1, DNPEP, DSTYK, DTL, ECE1, EGFL7, EHBP1, EHMT1, EIF3M, EIF4G1, EIF5B, ELOF1, ENO1, ENOX2, ENPP3, EPB41L2, EPC1, ERI3, ESCO1, ESF1,
EXOC4, EZH2, F2RL3, FAF1, FAM117A, FAM168B, FANCI, FARS2, FARSB, FBXL13, FBXO5, FDPS, FGGY, FHIT, FLNA, FOXK1, FOXP1, FUS, FYB1, FYCO1, G3BP1, GALNT1, GAPDH, GART, GATAD2A,
GBE1, GDA, GGA3, GLO1, GMDS, GNB1, GOLGA4, GPATCH8, GPC5, GRAP2, GSK3B, GSR, GSTCD, GTF2F1, H2AC6, HBE1, HBG2, HECTD1, HIBADH, HIC2, HIRA, HMGA1, HMGCR, HNRNPC, HNRNPD,
HOMER1, HSF1, HSP90AA1, HSP90B1, HSPA5, IARS2, IGF2R, ILRUN, IMMT, INO80, INTS4, INTS8, INTS9, IPO5, IPO7, IQGAP1, IQGAP2, ITGA5, JAK1, JPT1, KANSL1, KAT6A, KAZN, KCMF1, KCNMB3,
KDM3B, KDM5B, KHDRBS1, KIAA0319L, KIF14, KMT2A, KNL1, KNTC1, KRIT1, KRT8, KTN1, LARP1, LARP4B, LDLR, LIMA1, LIN28B, LMBR1, LOC112694756, LPIN1, LPIN2, LRBA, LRP8, LRRC8B, LYRM4, MACC1,
MACF1, MAP2K1, MARCHF3, MARK3, MARK4, MBD4, MCAM, MCM7, MDH2, MDN1, MECP2, MEIS2, MIDEAS, MIER1, MKI67, MKLN1, MLEC, MLLT10, MRPS18B, MRPS25, MSN, MTCL2, MTHFD1L, MUSK, MVD,
MYADM, MYCBP2, MYL6, MYO1E, MYO3B, NAA15, NASP, NCALD, NCAM2, NCAPD2, NCOA3, NCOA4, NEK1, NELFA, NFAT5, NFATC2IP, NIBAN1, NLK, NMT1, NPHP4, NR3C1, NSUN2, NT5C2, NT5C3A, NUP107,
NUP155, NUP98, OCIAD1, OGDH, ORC5, OS9, OSBP, OSBPL8, OXR1, OXSR1, P4HB, PA2G4, PACS1, PACSIN2, PARK7, PCED1B, PCMTD1, PCSK6, PCSK7, PDCD10, PDIA6, PDS5A, PGRMC2, PHACTR4, PHF14,
PHF20, PHGDH, PHYKPL, PKIB, PLA2G12A, PLD3, PLEKHM2, PNPT1, POLH, POLK, POLR2B, POMP, PPA2, PPIB, PPIL2, PPM1F, PPM1G, PPP1R9B, PRDX5, PRKAR1B, PRKCA, PRKCB, PRKCSH, PRKDC, PROS1,
PRPSAP2, PSMB7, PSMD2, PTGES2, PTGES3, PTK2, PTPRB, PWWP2A, QRSL1, QSOX1, R3HDM1, RAB11FIP1, RAB1A, RABL6, RAD54L2, RALY, RANBP9, RARS1, RBM14-RBM4, RCC1, RELN, REPS1, REV3L, RFC2, RHBDD2,
RHEB, RNF168, RNF216, RNGTT, ROCK2, RORA, RPL10A, RPL13A, RPL15, RPL22, RPL27A, RPL30, RPL31, RPL36, RPLP1, RPLP2, RPN2, RPS11, RPS14, RPS15, RPS18, RPS23, RPS28, RPS3, RPS8,
RPSA, RRAS2, RSBN1, RTN3, SACK1A, SASH1, SCMH1, SCN9A, SCYL2, SELENOF, SEMA3A, SENP5, SEPTIN9, SERBP1, SERINC3, SETDB2, SETX, SFXN5, SGMS1, SHTN1, SIPA1L1, SKP1, SLBP, SLC16A1, SLC1A5,
SLC25A25, SLC25A33, SLC29A2, SLC38A1, SLC39A11, SLC39A3, SLC71A2, SLC7A11, SLC9A1, SLTM, SMPD4, SNAP29, SND1, SNRNP40, SNX29, SON, SOX6, SPPL3, SPTA1, SPTBN2, SQLE, SREK1, SRSF4, SSBP3, SSR3,
ST3GAL2, ST6GAL1, STAT6, STK24, STON2, STXBP1, SUMF2, SUSD1, SUZ12, TAC4, TANK, TAOK1, TAOK3, TCAIM, TCF12, TCP1, TES, TFCP2, TGOLN2, TIMP1, TMBIM6, TMC6, TMEM131L, TMEM230, TMEM267,
TMPO, TNFRSF10A, TNKS, TNPO2, TOMM20, TOR1AIP2, TPP2, TPX2, TRAM1, TRAPPC12, TRAPPC9, TRIM24, TRMU, TTC21B, TUBA1B, TUBB, TUT4, TUT7, UBA3, UBE2D3, UBE2L3, UBR1, UBR4, UCK2, UGGT2,
UPF3A, USO1, USP34, VASP, VMP1, VPS13C, WDR44, WDR73, WRN, YAF2, YARS1, YDJC, YES1, YTHDF2, YY1, ZC3HC1, ZCCHC17, ZCCHC8, ZDHHC20, ZHX3, ZMPSTE24, ZMYM1, ZNF106, ZSCAN5A
